Organism: Homo sapiens
Source: Harmonizome dataset LINCS L1000 CMAP CRISPR Knockout Consensus Signatures
Set type: gene perturbation
Association: gene-gene associations by differential expression of gene A following perturbation of gene B
Measurement: gene expression by L1000 assay

Increased expression (250):
SMC1A, XIC, GAPDH, MAP7, AKAP8, CA2, GNAS, EIF2S3, RAD23B, AKR1B10, CD59, S100A7, CHEK2, KRT5, WIF1, KDM6A, WASHC4, SPRED2, LTF, DDX3X, SPRR3, NTS, TAC1, ADA, HS2ST1,
LOXL1, GABRP, ISG20, HOPX, KRT6A, TFPI, SERPINB5, S100A10, TFF1, SLC5A6, NRGN, PAK1, GSTA1, PERP, AQP3, PUDP, CEACAM6, SERPINA1, KRT17, ADM, TAGLN2, KRT7, MICB, TM4SF4, FOXG1,
COPS7A, CXCL12, SERPINB1, SKAP2, ARPP19, SUB1, CD52, GRB14, CXCL14, MSX1, KDM5C, TXNDC9, TPD52L1, HERPUD1, CLTB, ACE2, SNX3, TM4SF20, CCDC47, EIF1AX, LGALS2, SLC47A1, SLC4A1, INAVA, GSTO1,
ATP6V1D, CCND2, LGALS4, S100P, KRT8, DKK3, STX7, SPINT2, CNIH1, QPCT, SGK1, GRIA2, AKAP7, PALLD, HLA-B, SKIC8, B4GALT4, ACTB, KRT6B, NDN, RBM3, CTSE, SLC17A3, ATP5F1C, CREM,
MMP10, SPINK2, LYPD3, PLIN3, HBD, MUC5AC, PHF11, SERPINA3, AK4, SST, CYP1B1, LGALS3, CTSC, CBFB, MOCS2, SELENOT, CRYL1, ATG5, SLC35A5, C1RL, UPK1B, PRMT1, CMPK1, KRT14, FDX1,
SLC39A8, CD200, KRT13, PRKD3, IKBKE, STK17A, TNC, GANAB, RGS13, ZDHHC6, PRKACB, CEACAM5, SLC16A1, USP9X, SLC2A5, GTF2H5, PPBP, CCK, CRYM, ARPC3, PDZK1IP1, TCL1A, GABARAPL1, XRCC4, MAT2B,
RPA3, CASP4, HLA-A, RUVBL1, EDN3, SELL, RIDA, SELENOP, VCAM1, ANXA1, RPP40, DYNLT1, SMPDL3A, IL6ST, ALDH3A1, TM9SF3, NPM1, TRAF3IP2, MYO1C, SPRR1B, PPA1, DRAM1, PSMB3, ECM1, DLST,
RPL14, CES1, ALDOB, PSCA, CNOT8, SRC, DMBT1, BAALC, LGALS13, FMO1, COMMD10, IFI16, MREG, NPM3, ABLIM1, GNLY, MGAM, DNMT3B, UBA1, FGF13, KRT81, PSD3, CCT4, RRAS2, VNN1,
PEX3, B2M, NR1H3, IL33R, POLB, SCGB2A2, MSN, PSMA1, PIP5K1A, PSMA4, LSP1, RPL36, PCSK1N, CRYZ, ENO1, RPL35A, MTMR11, SERHL2, TRAPPC2, NDUFB5, NCOA4, GOLM1, TMED9, CALML5, GDF3,
RPL35, DSG3, UGP2, SLCO4A1, HLA-C, AMIGO2, ERGIC2, PI3, TPM4, SDC1, CLEC2B, FABP7, VLDLR, IL32, CIAO3, MAL, MAP2K6, CEP15, MCTS1, SLC22A4, HMOX2, HOXB7, SRPX2, COTL1, ARPP21

Decreased expression (249):
RPS4Y1 KDM5D EIF1AY DDX3Y RRAGA USP9Y PEG10 FIS1 RNF144A TXLNA WDR7 TCTA ACSL1 PTGS2 HMGCS1 PAN2 TIMP3 NOTCH2NLA NUPR1 AKR7A2 TTTY15 CASP2 IRS1 UCP2 IFI6
ANOS1 ZBTB16 CRYBG3 TGFBR2 TMSB15A KCTD12 SGCE KIAA0930 ZBTB20 DHCR24 TWIST1 VEGFA ZFPM2 NBPF10 DYNLL1 FKBP9 CDKN2C JAG1 KLHDC10 COL9A2 AOPEP DPYSL2 ESYT1 TPSAB1 IRS2
STC1 CHKB MAOA BHLHE41 TENT5A CTSZ CLGN DEGS1 PAEP DNMT3A FCGBP TIMM22 ADGRF5 CP GNAI1 KLK11 TENM4 ANKRD11 APOLD1 SLC24A3 PLXNB2 MX1 DOCK9 RRS1 WSB1
NOTCH2 ZCCHC2 BTG1 AK1 FBLN1 CAV1 RNASE1 ZBTB18 ALOX5 RTN3 SETBP1 EFNB2 NETO2 CSRP2 ATP1B1 CHI3L1 FAM117A GSE1 NCAM1 PDGFRL KMT5B FASN SYBU MYB IFI44L
SNX11 PRKY NR4A2 PHC2 CEBPA ISG15 VSIG4 SCD5 GUSBP3 REPIN1 ALCAM DNMT1 RELN PLCB4 TMT1A TUBB2B FADS1 SLC75A1 CDK5RAP3 CD4 CYP4B1 MAP1B CBX5 MS4A4A JPT2
SEMA3C SQLE SLC30A1 NID2 KCNN2 NAV2 IGFBP5 COLEC12 SCD CITED2 CDC42SE1 CEBPB USP32P2 ARHGAP29 SYNM PFN2 CX3CR1 AEBP1 PKP4 TEX2 GNA11 LAMB2 TYROBP PTGER4 OPHN1
CD93 MXD4 NXN TRRAP MT1E CYB5R3 NFIB NXF3 SNF8 NBEA IRAK1 WDTC1 APMAP LAMP3 SAC3D1 TSPAN14 CAVIN1 HSPA1A ZNF652 GAS6 MFHAS1 WDR6 TBC1D16 UBR4 RPS6KA2
TMEM164 SLC26A2 COL14A1 FCGR2A PYCARD CTSK BICD1 TSC2 CYP51A1 CHKA CELF2 SERPINF1 COQ8A DPM3 CNN3 LSS CS FCGR2B MCM7 BACE1 PRPF8 POGK SKIC2 TOB1 C1orf56
PRKAR2B NMU ZKSCAN1 FCER1G ATP1A2 MAB21L1 CALCA CROCCP2 EMP2 LAMA4 TMEM131L EPB41L2 ANKS1A HECTD4 MYH10 TADA2A RERE ARID4A SAMD4A PYGL SYT17 PDLIM4 METRN ASXL2 ARID1A
GIMAP6 SLC12A2 ARHGEF10 WDR19 DIXDC1 AGAP1 ADAMTS1 BCAT2 RAP2A AZU1 XPO6 RNF128 SLC43A3 ZBTB7A MATN2 PLCB3 CUX2 CKM LUC7L3 RAPSN SNX7 UPF3A PAPSS1 FYCO1

Gene list: PPP2R5C
protein phosphatase 2, regulatory subunit B', gamma. The product of this gene belongs to the phosphatase 2A regulatory subunit B family. Protein phosphatase 2A is one of the four major Ser/Thr phosphatases, and it is implicated in the negative control of cell growth and division. It consists of a common heteromeric core enzyme, which is composed of a catalytic subunit and a constant regulatory subunit, that associates with a variety of regulatory subunits. The B regulatory subunit might modulate substrate selectivity and catalytic activity. This gene encodes a gamma isoform of the regulatory subunit B56 subfamily. Alternatively spliced transcript variants encoding different isoforms have been identified. [provided by RefSeq, Jul 2008] (NCBI Entrez Gene Database, 5527)
Link: https://ncbi.nlm.nih.gov/gene/5527
